# Trametinib (DMSO_NCI-H1573

Organism: Homo sapiens
Source: Harmonizome dataset Tahoe Therapeutics Tahoe 100M Perturbation Atlas
Set type: drug perturbation
Association: gene-drug perturbation associations by differential expression of gene following drug perturbation
Measurement: gene expression by RNA-seq

Trametinib (DMSO perturbation in NCI-H1573 cell line (Tahoe Therapeutics)

Increased expression (100):
- ERO1A (endoplasmic reticulum oxidoreductase 1 alpha)
- FAM13A (family with sequence similarity 13 member A)
- GCLC (glutamate-cysteine ligase catalytic subunit)
- P4HA1 (prolyl 4-hydroxylase subunit alpha 1)
- TXNRD1 (thioredoxin reductase 1)
- NGLY1 (N-glycanase 1)
- ARRDC3 (arrestin domain containing 3)
- FHIP1A (FHF complex subunit HOOK interacting protein 1A)
- GNPDA1 (glucosamine-6-phosphate deaminase 1)
- OGA (O-GlcNAcase)
- NAMPT (nicotinamide phosphoribosyltransferase)
- RBPJ (recombination signal binding protein for immunoglobulin kappa J region)
- TPD52 (tumor protein D52)
- ZNF292 (zinc finger protein 292)
- DDX17 (DEAD-box helicase 17)
- CAMTA1 (calmodulin binding transcription activator 1)
- KMT2E (lysine methyltransferase 2E (inactive))
- CES1 (carboxylesterase 1)
- HELZ (helicase with zinc finger)
- FTH1 (ferritin heavy chain 1)
- PDE8A (phosphodiesterase 8A)
- TMEM165 (transmembrane protein 165)
- NDRG1 (N-myc downstream regulated 1)
- RNF19A (ring finger protein 19A, RBR E3 ubiquitin protein ligase)
- KDM2A (lysine demethylase 2A)
- WDR45B (WD repeat domain 45B)
- KCMF1 (potassium channel modulatory factor 1)
- MXI1 (MAX interactor 1, dimerization protein)
- HSP90B1 (heat shock protein 90 beta family member 1)
- BRWD1 (bromodomain and WD repeat domain containing 1)
- HNRNPU (heterogeneous nuclear ribonucleoprotein U)
- BRWD3 (bromodomain and WD repeat domain containing 3)
- PPP2R2A (protein phosphatase 2 regulatory subunit Balpha)
- BBX (BBX high mobility group box domain containing)
- RNMT (RNA guanine-7 methyltransferase)
- NR3C1 (nuclear receptor subfamily 3 group C member 1)
- RNF145 (ring finger protein 145)
- GSK3B (glycogen synthase kinase 3 beta)
- SPAG9 (sperm associated antigen 9)
- PUM2 (pumilio RNA binding family member 2)
- SRP54 (signal recognition particle 54)
- SUCO (SUN domain containing ossification factor)
- PPFIA1 (PPFI scaffold protein A1)
- KDM3A (lysine demethylase 3A)
- PABPC1 (poly(A) binding protein cytoplasmic 1)
- YEATS2 (YEATS domain containing 2)
- DDX6 (DEAD-box helicase 6)
- ADAM17 (ADAM metallopeptidase domain 17)
- PNISR (PNN interacting serine and arginine rich protein)
- EGLN1 (egl-9 family hypoxia inducible factor 1)
- PCBP2 (poly(rC) binding protein 2)
- NPTN (neuroplastin)
- LANCL2 (LanC like glutathione S-transferase 2)
- CYLD (CYLD lysine 63 deubiquitinase)
- ARGLU1 (arginine and glutamate rich 1)
- LRP1B (LDL receptor related protein 1B)
- GBE1 (1,4-alpha-glucan branching enzyme 1)
- CANX (calnexin)
- MGAT5 (alpha-1,6-mannosylglycoprotein 6-beta-N-acetylglucosaminyltransferase)
- NCKAP1 (NCK associated protein 1)
- HYOU1 (hypoxia up-regulated 1)
- SMG1 (SMG1 nonsense mediated mRNA decay associated PI3K related kinase)
- RAB6A (RAB6A, member RAS oncogene family)
- EGLN3 (egl-9 family hypoxia inducible factor 3)
- KDM6A (lysine demethylase 6A)
- ZFR (zinc finger RNA binding protein)
- HOOK2 (hook microtubule tethering protein 2)
- HACD2 (3-hydroxyacyl-CoA dehydratase 2)
- MKI67 (marker of proliferation Ki-67)
- YTHDC1 (YTH N6-methyladenosine RNA binding protein C1)
- KANSL1 (KAT8 regulatory NSL complex subunit 1)
- INSIG2 (insulin induced gene 2)
- TENT2 (terminal nucleotidyltransferase 2)
- ARID2 (AT-rich interaction domain 2)
- PRELID2 (PRELI domain containing 2)
- PGK1 (phosphoglycerate kinase 1)
- PDK3 (pyruvate dehydrogenase kinase 3)
- PAPOLA (poly(A) polymerase alpha)
- DAAM1 (dishevelled associated activator of morphogenesis 1)
- LIMCH1 (LIM and calponin homology domains 1)
- WAC (WW domain containing adaptor with coiled-coil)
- KDM5B (lysine demethylase 5B)
- ATG14 (autophagy related 14)
- FNIP1 (folliculin interacting protein 1)
- HILPDA (hypoxia inducible lipid droplet associated)
- ZNF638 (zinc finger protein 638)
- ROBO1 (roundabout guidance receptor 1)
- PPP1CB (protein phosphatase 1 catalytic subunit beta)
- UBA6 (ubiquitin like modifier activating enzyme 6)
- TNRC6A (trinucleotide repeat containing adaptor 6A)
- UBR5 (ubiquitin protein ligase E3 component n-recognin 5)
- JAK1 (Janus kinase 1)
- TSC22D2 (TSC22 domain family member 2)
- KMT2A (lysine methyltransferase 2A)
- SLC9D1 (solute carrier family 9 member D1)
- ZNF654 (zinc finger protein 654)
- PJA2 (praja ring finger ubiquitin ligase 2)
- CPEB2 (cytoplasmic polyadenylation element binding protein 2)
- CDC73 (cell division cycle 73)
- SLC6A6 (solute carrier family 6 member 6)

Decreased expression (100):
TMSB10, EGFR, GAPDH, THSD4, PTPRM, ASPH, ACTG1, PITPNC1, MCL1, CEACAM6, EGR1, CD55, LAMC2, S100A10, LMO7, SHANK2, GPRC5A, STC1, EFNA5, CXCL8, PTMA, MCTP1, INTS6, MYO1E, ITGB1,
PDLIM5, ARIH1, CEACAM5, PHLDB2, CALM1, PKM, VCL, HSP90AA1, CST3, NABP1, AREG, LPP, SLTM, OSMR, ZSWIM6, MYL12A, MT2A, LAMA4, SCEL, ERRFI1, SP100, CCND1, PHLDA1, KRT7, IFI6,
DOCK5, SEMA3C, TPM4, MYO1D, AKAP13, TPT1, HERC4, AGAP1, MAML3, HLA-B, KRT18, RPS24, CUX1, ANXA2, SLC38A2, EXT1, IER3, NPAS2, SRGAP1, CEMIP, FBXO11, NSUN6, TOP1, PRKCA, KRT8,
RPLP1, NTSR1, S100A11, SLC38A1, SAMD4A, RPL35A, TBC1D8, RPL31, YWHAB, FOXP1, AKAP12, EZR, PATJ, GRAMD1B, LDHA, RNF213, ABL2, BCAR3, LRRFIP1, HOMER1, CMIP, ATG7, CDCP1, NR4A1, BRIP1
